Organism: Mus musculus
Source: Enrichr library RummaGEO DrugPerturbations 2025
Set type: genes differentially expressed after treatment with a drug or compound
Resource: https://rummageo.com/

Up-regulated or higher (47):
Aadac, Abtb3, Angptl2, Atp6v1c2, Ccbe1, Coro2a, Crh, Cry2, Hlf, Flg, Gjb2, Gpt2, H6pd, Hhipl1, Hsd17b7, Ip6k3, Kcnh2, Klhl21, Lonrf1, Lrig1, Lrrc20, Map2k6, Mapk4, Mid1ip1, Naa60,
Neb, Palld, Pcdhb2, Polr3b, Prkn, Prodh, Rasl10b, Rnf150, Siglec1, Slc10a3, Sowahb, Spatc1, Srd5a2, Stat3, Steap3, Tiam1, Trim35, Unc79, Vav2, Vps50, Wdfy1, Zbtb14

Down-regulated or lower (31):
Actl9, Adcy4, Asxl3, Cdc25b, Cdh26, Cplx2, Diras1, Eng, Fam220a, Hnrnpu, Hsd17b11, Kcnj8, Leo1, Lrmda, Meig1, Mpzl1, Myoz3, Nes, Rasl11a, Rhoj, Sh2d1a, Shisal2a, Slc41a3, Spsb3, Stpg4,
Thra, Tmem140, Trpc3, Unc119b, Wfdc1, Wsb1

Set: GSE224157 3 V 1 DOXORUBICIN MOUSE
Study: GSE224157
